Gene list: Valproic Acid-1500 mg/kg in Water-Rat-Heart-1d
Species: Rattus norvegicus
Database: Enrichr library DrugMatrix
Set type: genes differentially expressed in rat or human cells and tissues after a compound
Resource: https://ntp.niehs.nih.gov/drugmatrix/

Up-regulated or higher (298):
Abra, Acaa2, Acad8, Acadl, Acadvl, Acat1, Acox1, Acta2, Actn2, Adamts1, Adi1, Adora3, Agrn, Ak3, Akr1b1, Aldh6a1, Ankmy2, Ankrd10, Ankrd46, Anp32e, Ap2m1, Apln, Arid2, Arl6, Armcx2,
Atf3, Atp5f1c, Atp5mc3, Atp5pb, Atp6v0b, Atp6v0e2, Atp6v1c1, Baat, Bag3, Bhlhe41, Bri3, Btg2, Bzw2, C1qbp, Cacna2d1, Calm3, Cbx6, Ccdc141, Ccdc80, Ccng1, Cd1d1, Cd36, Cd63, Cdc42, Cdv3l1,
Ciapin1, Cib1, Cisd1, Clcn1, Clic4, Cltc, Clu, Cnn3, Cnot8, Coa5, Coq10a, Cox5a, Cpd, Cpt1a, Cpt1b, Cryab, Crym, Csde1, Csrp3, Ctnnal1, Ctsd, Ddc, Depp1, Dgat2, Dkk3,
Dlat, Doc2g, Dpp7, Dsp, Dusp7, Dync1i2, Dync1li2, Eif2b4, Eif4g2, Eln, Emc3, Enc1, Fcgrt, Fez2, Fhl2, Fkbp1a, Fos, Gabarap, Glod5, Glul, Gnao1, Gnb1, Got2, Gpc1, Gpcpd1,
Grn, Guk1, Hadh, Hadhb, Hand1, Hbs1l, Herpud1, HIAT1, Hif1a, Hip1, Hk1, Hmgn1, Hnrnpa1, Hnrnpk, Hopx, Hrc, Hspa8, Id1, Idh3g, Igfbp5, Immt, Inha, Inpp5a, Itm2c, Ivd,
Jun, Kcnk3, Khdc4, Klc1, Klf9, Pnp, Kmt5c, Lamp1, Laptm4b, Ldha, Ldhb, Lman1, Lman2l, Lmod2, LOC120102456, LOC685548, LOC690109, Lrpprc, Ltap1, Lum, Lypla2, Lyplal1, Man1c1, Mdh2, Mfge8,
Mgp, Mims1, Mlycd, Mrfap1, Mrpl17, Mrpl28, Mrps5, Mrps7, Mtarc2, Myl3, Nap1l4, Ndel1, Ndrg4, Ndufa3, Ndufa5, Ndufaf8, Ndufb11, Ndufs2, Ndufs6, Ndufs7, Nedd4, Nek7, Nisch, Nnt, Npc2,
Npm1, Nptn, Nudt4, Obscn, P4hb, Pcbp1, Pccb, Pcolce, Pdk2, Pdk4, Pdp1, Pecr, Peds1, Per1, Pfdn2, Pgam1, Phlda1, Phldb1, Plbd2, Plcg1, Pln, Pmpca, Pofut2, Popdc2, Postn,
Ppa1, Ppargc1a, Ppif, Ppp1cb, Ppp2r1b, Ppp3ca, Prcc, Prdx2, Prkar1a, Prps1, Prr14l, Psma4, Psmc1, Psmc5, Psmd2, Ptgr1, Pts, Pttg1ip, Pyroxd2, Rab5if, Rabl6, Rack1, Ramp2, Rbm8a, Rcan2,
Rere, Retsat, RGD1561181, RGD1564906, Rnasek, Rnf10, Rps10, Rps11, Rps8, Rrad, Rraga, Rtn1, Scn1b, Sdhb, Sdhd, Sec31a, Serf2, Sesn1, Sf3b2, Sgcb, Sh3bgr, Slc25a3, Slc25a4, Slc2a4, Slc6a8,
Snw1, Snx3, Sod1, Sorbs1, Spata6, Sptbn1, Stard7, Dst, Sumo3, Tacr1, Tceal9, Tcf4, Tcp1, Thada, Timm23, Tmem50a, Tmem50b, Tmem65, Tmem82, Tmod1, Tob2, Tpt1, Tsc22d1, Tspan12, Tspan3,
Ttyh3, Tuba1b, Tubb5, Txn1, Txnip, Uap1l1, Ube2j2, Ube2z, Ucp2, Ugp2, Uqcrc2, Usp14, Usp2, Usp28, Vamp5, Vdac2, Vdac3, Wdr83os, Xirp1, Ypel3, Ywhag, Ywhah, Zfp36

Down-regulated or lower (302):
Abca1, Abi3bp, Acadm, Acads, Acot13, Actl6a, Acy1, Acyp1, Adgre5, Agl, Akr1a1, Alas1, Alkbh3, Anapc11, Anxa1, Anxa5, Aoc3, Apoo, Araf, Arhgap21, Arhgap8, Arl1, Armc10, Asic3, Atp1b1,
Atp5f1d, Atp5mc1, Atp5mc2, Atp5po, Atp6v1f, Banf1, Bckdhb, Bmal1, Bola1, Bola3, Brd2, Bsg, C20h6orf136, Cav1, Cavin1, Cavin2, Cavin3, Ccl6, Cd74, Cdk19, Chchd3, Chchd4, Cidea, Ckm, Clic5,
Clns1a, Cmbl, Col5a3, Col6a3, Cops2, Cops4, Cox17, Cox6a2, Cox7a2l, Cox7b, Cox8b, Cs, Ctla2a, Cxcl9, Cycs, Dapk1, Dcxr, Ddx1, Decr1, Dhrs11, Dhrs7c, Dlc1, Dnajc15, Dnlz, Dnpep,
Dpagt1, Dynll1, Echdc2, Echs1, Eef1b2, Eef2, Efnb3, Ehd2, Ehd4, Eif4a1, Emc2, Esd, Etfb, Faap24, Fabp4, Fam111a, Fam162a, Fbxo6, Fcf1, Fhl1, Fmc1, Fth1, Fuom, Fzd5, Gask1b,
Gda, Gnat3, Gspt1, Gypc, Hacd1, Hhatl, Hprt1, Hspa5, Hspe1, Htra3, Ibsp, Idi1, Ift43, Ing4, Ints13, Iqsec2, Isca1, Itga7, Kank1, Kansl2, Kcnt1, Kdelr1, Kgd4, Khk, Kmt2b,
Lamtor2, Lcp1, Ldhal1, Lhfpl6, Lias, Lmcd1, LOC100125365, LOC312678, Lsm5, Ltbp4, Lyz2, Lzts2, Macrod1, Mccc1, Mcee, Mcrip2, Me3, Med21, Mfn2, Micos10, Mlip, Mmp15, Mpc1, Mrpl11, Mrpl30,
Mrpl42, Mrpl45, Mrpl9, Mrps14, Mrps23, Mrps35, Msrb1, Mxd4, Mybpc3, Nars2, Ndufb10, Ndufb5, Ndufb8, Ndufv2, Nexn, Nfkb1, Nipsnap1, Nlgn2, Nme2, Nop53, Nrep, Ntm, Ola1, Ostf1, Oxa1l,
Pacc1, Pcsk6, Pcsk7, Pde4dip, Pdk1, Pdlim1, Pdpk1, Penk, Pfdn5, Pgk1, Phb2, Pitpnb, Pkig, Pklr, Pkp2, Plpbp, Plpp7, Pmp22, Pnpla2, Pnpt1, Popdc1, Ppfibp1, Ppp1r14c, Ppp1r3c, Prc1,
Prph, Prr13, Psma5, Psmb3, Psmb7, Psmc4, Psmd11, Psmd6, Psme1, Psme2, Ptgis, Ptp4a3, Rab11b, Ran, Rangrf, Rarres2, Rbis, Rbm39, Rexo4, Rhoa, Rmnd5a, Rnaset2, Rnf7, Rpl10, Rpl10a,
Rpl23, Rpl39, Rpl6, Rps15, Rps17, Rps20, Rps6, Rpsa, RT1-Da, RT1-DMb, Rtl8a, Rtn2, S100a4, S100a9, Samm50, Schip1, Sdf4, Selenof, Selenop, Serping1, Sert1, Slc35f5, Slc4a1ap, Smad5, Smim7,
Snapin, Snrpb, Sod2, Sparc, Sparcl1, Spink8, St3gal6, Swi5, Tagln2, Tardbp, Tbca, Tcea3, Tcp11l2, Tfrc, Timm10, Timm17a, Timm21, Timm8a1, Timp2, Tln1, Tmem134, Tmem14c, Tmem223, Tmem41a, Tmem80,
Tnfrsf12a, Tnfsf12, Tnni3k, Tns1, Tpm4, Tppp3, Trak2, Trappc2l, Trex1, Trim72, Tsc22d4, Tubb4b, Tyrobp, Ube2g2, Ubl4a, Ufl1, Uncx, Uqcc2, Uqcrh, Urod, Use1, Vim, Wbp1l, Ybx1, Ybx3,
Zfp330, Zfx
